Set: Distribution snps regions selected genes, PMC6678189 (Table1)
Species: Homo sapiens
Database: Enrichr library Table Mining of CRISPR Studies
Study: PMC6678189
Set type: hits from tables of published CRISPR screens

Genes (20):
- CTBP2 (C-terminal binding protein 2)
- C14orf39 (chromosome 14 open reading frame 39)
- BMPR1B (bone morphogenetic protein receptor type 1B)
- CHMP2B (charged multivesicular body protein 2B)
- HNF1B (HNF1 homeobox B)
- PCAT19 (prostate cancer associated transcript 19)
- COL2A1 (collagen type II alpha 1 chain)
- LDAH (lipid droplet associated hydrolase)
- PPP1R14A (protein phosphatase 1 regulatory inhibitor subunit 14A)
- IRX4 (iroquois homeobox 4)
- MLPH (melanophilin)
- MMP7 (matrix metallopeptidase 7)
- GJB1 (gap junction protein beta 1)
- FOXP4 (forkhead box P4)
- NUDT11 (nudix hydrolase 11)
- MYO6 (myosin VI)
- RGS17 (regulator of G protein signaling 17)
- TBX5 (T-box transcription factor 5)
- ASCL2 (achaete-scute family bHLH transcription factor 2)
- GGCX (gamma-glutamyl carboxylase)
